BRD-K06765193_(E)-2-(1H-Benzoimidazol-2-yl)-3-(5-nitro-furan-2-yl)-acrylonitrile BRD-K06765193_HEPG2_6.0_h_10.0_um
Homo sapiens, Harmonizome dataset LINCS L1000 CMAP Signatures of Differentially Expressed Genes for Small Molecules

Set type: small molecule perturbation
Association: gene-small molecule associations by differential expression of gene following small molecule perturbation
Measurement: gene expression by L1000 assay

Increased expression (98):
SERPINE1, ALDH2, CD93, PLEKHO1, SLC7A7, SNAI2, CEBPB, TXNRD1, DDIT4, SGK1, PLPP3, HSPH1, CORO1A, SPRR1A, SFN, DCLK1, MEF2C, BAG3, TRIB3, CHIC2, S100P, AKR1B10, RGCC, GAL, F2RL1,
TUBB2A, BCAT1, DNAJB4, JAG1, PELI1, HSPA1A, SCG5, PTHLH, GULP1, SLC1A4, GADD45A, MUC5B, RND3, ABHD4, SLC7A11, CAVIN1, CD163, KRT6B, KLF10, 1060P11.3, MAP1B, IFRD1, UCHL1, DIO2, KYNU,
JMJD6, IL13RA2, IER5, DDIT3, PPP1R15A, HMOX1, KRT14, KLF4, NID1, MBNL2, MT1M, CEACAM6, HSPB8, TES, ATF3, EPAS1, OSER1, SERPINB5, NRCAM, MAFF, VEGFA, TACC2, HSPA8, GCLM, HERPUD1,
TUBA4A, SNX7, ZFP36, TRIB1, GEM, RGS5, JUN, HSPA6, MIR22HG, NR4A1, NXF1, SPRR3, PMP22, PELO, ADM, PMAIP1, FOSL1, CDKN1A, PCSK1, MMP2, FXR1, UPP1, DNAJB1

Decreased expression (70):
- ACSF2 (acyl-CoA synthetase family member 2)
- ACSL1 (acyl-CoA synthetase long chain family member 1)
- ADD3 (adducin 3)
- ADIRF (adipogenesis regulatory factor)
- AGT (angiotensinogen)
- ALB (albumin)
- ALDOB (aldolase, fructose-bisphosphate B)
- AMFR (autocrine motility factor receptor)
- APOA1 (apolipoprotein A1)
- APOA2 (apolipoprotein A2)
- B3GNT1
- BEX1 (brain expressed X-linked 1)
- C2CD2 (C2 calcium dependent domain containing 2)
- CCNA2 (cyclin A2)
- CCNF (cyclin F)
- CDC20 (cell division cycle 20)
- CEBPA (CCAAT enhancer binding protein alpha)
- CES1 (carboxylesterase 1)
- COG2 (component of oligomeric golgi complex 2)
- CPOX (coproporphyrinogen oxidase)
- CPVL (carboxypeptidase vitellogenic like)
- DAG1 (dystroglycan 1)
- DEFB1 (defensin beta 1)
- DHCR24 (24-dehydrocholesterol reductase)
- DHRS11 (dehydrogenase/reductase 11)
- EPHA3 (EPH receptor A3)
- ERBB2 (erb-b2 receptor tyrosine kinase 2)
- FABP1 (fatty acid binding protein 1)
- FGB (fibrinogen beta chain)
- FOLR1 (folate receptor alpha)
- FZD7 (frizzled class receptor 7)
- GDE1 (glycerophosphodiester phosphodiesterase 1)
- HOXC6 (homeobox C6)
- IFITM1 (interferon induced transmembrane protein 1)
- IFITM2 (interferon induced transmembrane protein 2)
- IFITM3 (interferon induced transmembrane protein 3)
- INPP4B (inositol polyphosphate-4-phosphatase type II B)
- KIF20A (kinesin family member 20A)
- KNG1 (kininogen 1)
- LEPR (leptin receptor)
- MAMLD1 (mastermind like domain containing 1)
- MARCKSL1 (MARCKS like 1)
- MGP (matrix Gla protein)
- NNT (nicotinamide nucleotide transhydrogenase)
- NPY1R (neuropeptide Y receptor Y1)
- NR2F1 (nuclear receptor subfamily 2 group F member 1)
- NR2F2 (nuclear receptor subfamily 2 group F member 2)
- NUDT4 (nudix hydrolase 4)
- PCCB (propionyl-CoA carboxylase subunit beta)
- PCP4 (Purkinje cell protein 4)
- PEG10 (paternally expressed 10)
- PGM1 (phosphoglucomutase 1)
- PTTG1 (PTTG1 regulator of sister chromatid separation, securin)
- QDPR (quinoid dihydropteridine reductase)
- RARRES1 (retinoic acid receptor responder 1)
- S100A8 (S100 calcium binding protein A8)
- SCUBE2 (signal peptide, CUB domain and EGF like domain containing 2)
- SERPINA5 (serpin family A member 5)
- SLC27A2 (solute carrier family 27 member 2)
- SLC39A6 (solute carrier family 39 member 6)
- SLC5A6 (solute carrier family 5 member 6)
- SORL1 (sortilin related receptor 1)
- ST6GAL1 (ST6 beta-galactoside alpha-2,6-sialyltransferase 1)
- TF (transferrin)
- TGFBR3 (transforming growth factor beta receptor 3)
- TOP2A (DNA topoisomerase II alpha)
- TPM1 (tropomyosin 1)
- TSPAN3 (tetraspanin 3)
- TTR (transthyretin)
- UGT2B28 (UDP glucuronosyltransferase family 2 member B28)
